Gene set: Tgfβ-Induced Requires Persistent Hdac-Mediated GSE136534 3
Species: Homo sapiens
Database: Enrichr library RNAseq Automatic GEO Signatures Human
Study: GSE136534
Set type: genes differentially expressed between conditions of a GEO RNA-seq study

Up-regulated or higher (250):
ACLY, ACOX3, ADAM12, ADAM19, ADAMTS4, AGPS, ALDH18A1, ALDH1B1, APBB2, ARHGEF40, ARID5A, ATAD3A, ATP6V0A2, ATP6V0B, ATP6V1G1, ATRNL1, B4GALT1, BCOR, BOP1, BZW2, CACHD1, CALB2, CALD1, CAMKK1, CAVIN4,
CCN2, CDH2, CELSR1, CEMIP2, CHMP2B, CHST6, CILP, CLDN4, COL27A1, COL7A1, COL8A1, CPEB4, CREB3L2, CRISPLD2, CRY1, CSRNP1, CTPS1, CXXC5, DACT1, DCBLD1, DCUN1D5, DDX18, DGKI, DIO3, DIXDC1,
DNAJB5, DNAJB9, DPH2, DUSP1, DYRK2, EGR2, ELN, EPHB2, ERN1, ESM1, FAM168A, FARSA, FGFRL1, FILIP1L, FLNB, FMNL3, FOXS1, FRMD6, FSTL3, FTSJ1, FURIN, FUT4, FZD8, GALNT10, GAS7,
GEM, GFPT1, GFPT2, GLIS3, GNB4, GNL3, GOPC, GPR180, GTPBP4, GXYLT2, GZMK, HBEGF, HES1, HOMER1, HS3ST3A1, HSPA13, IER3, IFRD2, IGF1, IL11, IMP4, INSIG2, JUNB, KCNG1, KDM6B,
KDM7A, KIAA1755, KLF10, KLF7, LGR4, LIF, LIMK1, LIMK2, LIMS1, LRRC8A, LRRFIP1, MANF, MAP3K2, MFSD12, MICAL2, MIER2, MINAR1, MRAS, MSANTD3, MSANTD3-TMEFF1, MSC, MXD1, MYO10, MYO19, NCS1,
NEK7, NGF, NHERF2, NOL6, NOX4, NPAS2, NPR3, NRG1, NUP58, NUS1, ODAPH, OLFM2, OLFML2B, P3H2, PALLD, PANK3, PCDH19, PDGFC, PDLIM4, PDLIM5, PEDS1, PFKFB4, PGM3, PHLDB1, PIK3CD,
PITPNM3, PKNOX2, PLEK2, PLK3, PLOD2, PLPP4, PLXDC2, PMEPA1, POLR1G, POLR3D, PPP1R14C, PPRC1, PRICKLE2, PRKAR2A, PRKCA, PRPS1, PRR5L, RAB9B, RASD1, RASL11B, RC3H2, RELT, RFLNB, RHOB, RNF121,
RTKN2, RYBP, RYR2, SACK1G, SAMD11, SCX, SDE2, SDF2L1, SEC14L2, SEC23B, SEC24A, SELENOI, SEMA7A, SERPINE1, SERPINE2, SGCG, SH3PXD2A, SHQ1, SIRPA, SKIL, SLC16A1, SLC17A9, SLC19A2, SLC25A32, SLC33A1,
SLC38A5, SLC41A2, SLC7A6, SMAD7, SMIM3, SMTN, SNAI1, SNX30, SPDL1, SPHK1, SPSB1, SPTY2D1, SRP54, SRPRB, SRPX2, STK38L, SYNJ2, TAF13, TCF4, TDG, TET3, TGFB1, TGFBR1, TIMM17A, TIMP3,
TLCD3A, TMEM88, TMEM92, TNFAIP6, TNFRSF12A, TNS1, TRIB1, TSHB, TSHZ3, TSKU, TSLIG3A, TSPAN2, UCK2, UCN2, VARS1, VMP1, WNT5B, WNT9A, XYLT1, YRDC, ZMIZ1, ZNF281, ZNF365, ZNF48, ZPR1

Down-regulated or lower (250):
HACD4, TMEM198B, ADH1B, APOL3, RASL11A, MAF, AK5, VSIG10, HERC6, EYA4, IL6R, PIGV, TJP2, CAMK2D, BMP4, ANXA1, LRRN4CL, CASP1, FRMPD4, RGCC, PYROXD2, FAM43A, TANC1, SCN8A, ITGB8,
PIEZO2, MTMR4, MARCKS, NTPCR, MOV10, CELF2, VWA5A, KITLG, TNFAIP8, SLC67A1, PLEKHG4, PLEKHG1, RHOBTB3, DENND3, ZFP36L2, PIK3IP1, SRGAP2, ALPK1, ADM, SLC48A1, FAM180A, GNB5, KYAT3, SSH3, ABI2,
DACH1, HDAC9, GRK5, MAPRE2, GUCY1B1, PMP22, APOL1, BBS4, EFNA5, SLC8B1, SLC40A1, FBXO44, RAB29, TBL1X, TRERF1, SOCS5, SLC25A27, SNCA, COL4A5, BATF2, B4GAT1, TLCD2, ACOX2, RAB7B, CIBAR1,
SNX33, BIN1, MTMR11, IFFO1, TRNP1, TMEM254, CLDN11, QPRT, GPR176, ARHGAP18, SLC38A6, ROR2, IFIT3, P2RY1, FAM131A, ASAP3, TRIM34, C1QTNF1, FNBP1, IRF2, MARCHF8, SP110, IFIT2, FLRT2, AHRR,
AXIN2, CYP2S1, TSPAN5, GSDMD, SPATA6, FYN, ROBO3, MAP3K12, CARMIL1, SFXN3, TYSND1, ALDH3B1, DEPTOR, KRTAP1-5, SSBP2, THRA, GLI3, SEPTIN9, FGF7, HTR7P1, TWSG1, CEBPD, GAS1, RNF24, CALHM2,
STAT2, GLRX, CARHSP1, PLEKHA2, UBE2L6, TLR3, TM4SF1, MCC, HEBP1, PAPLN, MGARP, SOD2, FAM171B, RTL5, PLEKHA5, CCDC85B, SMAD3, GPR162, PBX3, CDC14B, FAXDC2, SLC7A14, SAMD5, PYCARD, CDC25B,
FAM111A, RARG, SGMS1, TXNRD1, SPACA9, FLOT2, VAMP4, HS6ST1, SERPINB1, OSGIN1, TPBG, KIAA1614, SAV1, NEDD4L, SNAI2, SLC9A9, SMAD9, COQ8B, SAMD12, NMT2, RAB3D, PLA2G6, CDC42EP4, RASSF5, CUEDC1,
TCF21, STOM, P2RX4, GNAI1, VPS37D, RDH10, APOBEC3G, PDE5A, SLC35A1, ANKRD33B, SLITRK5, RAB3IL1, DOCK11, DTX3L, PSMB8, TOX, MTHFR, EMP1, MITF, STON1, CMBL, SPTBN1, CCDC170, RGL2, TRIM22,
PKDCC, PEAR1, DDB2, VAMP5, KRT19, WDR19, BTN3A1, AASS, JADE2, NR1D2, EPAS1, SYNE3, FGD4, DSEL, APOL2, NABP1, SLC12A8, RAB11FIP1, ADAM33, DAPK1, OLFML1, LPCAT4, LIFR, TRANK1, PITPNM2,
PDE4DIP, RASSF2, NIBAN1, LDAF1, UBA7, ACBD6, DNALI1, MCCC1, NRP1, ERMAP, PARP9, PLPP3, TNFRSF14, VCAM1, CD83, COLEC12, MINDY1, ABRAXAS1, RP1-283E3.4, SEMA4B, C1orf21, IFT140, PSIP1, PDE1A, AVPI1
